Organism: Homo sapiens
Source: Harmonizome dataset Carcinogenome Chemical Perturbation Carcinogenicity Signatures
Set type: small molecule perturbation
Association: gene-small molecule perturbation associations by differential expression of gene following small molecule perturbation
Measurement: gene expression by L1000 assay

Increased expression (68):
- VAT1 (vesicle amine transport 1)
- CNPY3 (canopy FGF signaling regulator 3)
- P4HTM (prolyl 4-hydroxylase, transmembrane)
- TIMP2 (TIMP metallopeptidase inhibitor 2)
- PSMB8 (proteasome 20S subunit beta 8)
- CEBPD (CCAAT enhancer binding protein delta)
- MYLK (myosin light chain kinase)
- STIMATE (STIM activating enhancer)
- ABHD4 (abhydrolase domain containing 4, N-acyl phospholipase B)
- EGF (epidermal growth factor)
- GNAI1 (G protein subunit alpha i1)
- MCM3 (minichromosome maintenance complex component 3)
- CCL2 (C-C motif chemokine ligand 2)
- GPER1 (G protein-coupled estrogen receptor 1)
- SMARCD2 (SWI/SNF related BAF chromatin remodeling complex subunit D2)
- SPDEF (SAM pointed domain containing ETS transcription factor)
- SATB1 (SATB homeobox 1)
- PPARG (peroxisome proliferator activated receptor gamma)
- HMOX1 (heme oxygenase 1)
- CRYZ (crystallin zeta)
- NOSIP (nitric oxide synthase interacting protein)
- SLC75A1 (solute carrier family 75 member 1)
- RAP1GAP (RAP1 GTPase activating protein)
- MVP (major vault protein)
- STAP2 (signal transducing adaptor family member 2)
- SQOR (sulfide quinone oxidoreductase)
- PMM2 (phosphomannomutase 2)
- HEBP1 (heme binding protein 1)
- NFKBIA (NFKB inhibitor alpha)
- MICALL1 (MICAL like 1)
- TXNRD1 (thioredoxin reductase 1)
- JADE2 (jade family PHD finger 2)
- KLHL9 (kelch like family member 9)
- PLS1 (plastin 1)
- CDKN1B (cyclin dependent kinase inhibitor 1B)
- BPHL (biphenyl hydrolase like)
- EPHA3 (EPH receptor A3)
- SSBP2 (single stranded DNA binding protein 2)
- STX18 (syntaxin 18)
- TIAM1 (TIAM Rac1 associated GEF 1)
- MSX1 (msh homeobox 1)
- ID2 (inhibitor of DNA binding 2)
- CYCS (cytochrome c, somatic)
- PPP2R5E (protein phosphatase 2 regulatory subunit B'epsilon)
- ADH5 (alcohol dehydrogenase 5 (class III), chi polypeptide)
- TIPARP (TCDD inducible poly(ADP-ribose) polymerase)
- DYNLT3 (dynein light chain Tctex-type 3)
- NDUFB4 (NADH:ubiquinone oxidoreductase subunit B4)
- MYD88 (MYD88 innate immune signal transduction adaptor)
- ANO1 (anoctamin 1)
- GPATCH8 (G-patch domain containing 8)
- CGRRF1 (cell growth regulator with ring finger domain 1)
- DTYMK (deoxythymidylate kinase)
- UGDH (UDP-glucose 6-dehydrogenase)
- SPON2 (spondin 2)
- SMAD3 (SMAD family member 3)
- GSTA4 (glutathione S-transferase alpha 4)
- ZXDC (ZXD family zinc finger C)
- TIE1 (tyrosine kinase with immunoglobulin like and EGF like domains 1)
- AP2M1 (adaptor related protein complex 2 subunit mu 1)
- ZNF589 (zinc finger protein 589)
- KIFBP (kinesin family binding protein)
- WDR82 (WD repeat domain 82)
- DNAJC7 (DnaJ heat shock protein family (Hsp40) member C7)
- SLIT2 (slit guidance ligand 2)
- DDAH2 (DDAH family member 2, ADMA-independent)
- EPS8 (EGFR pathway substrate 8, signaling adaptor)
- PHF11 (PHD finger protein 11)

Decreased expression (73):
- THAP11 (THAP domain containing 11)
- ISOC1 (isochorismatase domain containing 1)
- ADI1 (acireductone dioxygenase 1)
- TLCD3A (TLC domain containing 3A)
- IARS2 (isoleucyl-tRNA synthetase 2, mitochondrial)
- LDHD (lactate dehydrogenase D)
- PCNA (proliferating cell nuclear antigen)
- PLEKHJ1 (pleckstrin homology domain containing J1)
- PECR (peroxisomal trans-2-enoyl-CoA reductase)
- SLC35F2 (solute carrier family 35 member F2)
- MAP7 (microtubule associated protein 7)
- CCDC86 (coiled-coil domain containing 86)
- REEP5 (receptor accessory protein 5)
- HSD17B11 (hydroxysteroid 17-beta dehydrogenase 11)
- FHL2 (four and a half LIM domains 2)
- CLIC4 (CLIC family member 4)
- HSPA8 (heat shock protein family A (Hsp70) member 8)
- SLC7A5 (solute carrier family 7 member 5)
- PSRC1 (proline and serine rich coiled-coil 1)
- NGRN (neugrin, neurite outgrowth associated)
- NR2F6 (nuclear receptor subfamily 2 group F member 6)
- MAP3K20 (mitogen-activated protein kinase kinase kinase 20)
- MACROD1 (mono-ADP ribosylhydrolase 1)
- CEBPA (CCAAT enhancer binding protein alpha)
- C5 (complement C5)
- SUPV3L1 (Suv3 like RNA helicase)
- AURKB (aurora kinase B)
- DCLRE1A (DNA cross-link repair 1A)
- DDX3Y (DEAD-box helicase 3 Y-linked)
- PPME1 (protein phosphatase methylesterase 1)
- ACTR3B (actin related protein 3B)
- ATP6V1D (ATPase H+ transporting V1 subunit D)
- OXA1L (OXA1L mitochondrial inner membrane insertase)
- FEN1 (flap structure-specific endonuclease 1)
- TRIB3 (tribbles pseudokinase 3)
- KLRC1 (killer cell lectin like receptor C1)
- DPM1 (dolichyl-phosphate mannosyltransferase subunit 1, catalytic)
- HAT1 (histone acetyltransferase 1)
- MCTP2 (multiple C2 and transmembrane domain containing 2)
- CPSF7 (cleavage and polyadenylation specific factor 7)
- CCP110 (centriolar coiled-coil protein 110)
- TXNDC9 (thioredoxin domain containing 9)
- MSH2 (mutS homolog 2)
- CENPT (centromere protein T)
- RFNG (RFNG O-fucosylpeptide 3-beta-N-acetylglucosaminyltransferase)
- FAT1 (FAT atypical cadherin 1)
- S100A1 (S100 calcium binding protein A1)
- SIPA1L3 (signal induced proliferation associated 1 like 3)
- PRPF4 (pre-mRNA splicing tri-snRNP complex factor PRPF4)
- NAE1 (NEDD8 activating enzyme E1 subunit 1)
- CKLF-CMTM1 (CKLF-CMTM1 readthrough)
- MCM10 (minichromosome maintenance 10 replication initiation factor)
- SNTB2 (syntrophin beta 2)
- CACNG3 (calcium voltage-gated channel auxiliary subunit gamma 3)
- ENTR1 (endosome associated trafficking regulator 1)
- NDOR1 (NADPH dependent diflavin oxidoreductase 1)
- SLC20A1 (solute carrier family 20 member 1)
- ST8SIA4 (ST8 alpha-N-acetyl-neuraminide alpha-2,8-sialyltransferase 4)
- TNFAIP6 (TNF alpha induced protein 6)
- RBM34 (RNA binding motif protein 34)
- PARD6A (par-6 family cell polarity regulator alpha)
- PDF (peptide deformylase, mitochondrial)
- CYB5B (cytochrome b5 type B)
- CDC20 (cell division cycle 20)
- SH2D2A (SH2 domain containing 2A)
- UPK2 (uroplakin 2)
- MSH6 (mutS homolog 6)
- B3GAT1 (beta-1,3-glucuronyltransferase 1)
- ADORA3 (adenosine A3 receptor)
- TTPAL (alpha tocopherol transfer protein like)
- INTS3 (integrator complex subunit 3)
- SLC1A4 (solute carrier family 1 member 4)
- SIPA1L1 (signal induced proliferation associated 1 like 1)

Set: CRCGN008_HEPG2_24H:N19
TCDD-dioxin 50.0 nm perturbation at 24 h in HEPG2 (Carcinogenome)
